Organism: Homo sapiens
Source: Enrichr library LINCS L1000 Chem Pert
Set type: genes differentially expressed after treatment with a drug or compound
Resource: https://clue.io/

Up-regulated or higher (36):
AAGAB ACSL5 AP1S1 ARFIP1 ARHGAP25 ART1 AZI2 BCAT2 BHLHE40 CAMK2B CDC14B CENPS CHERP CNOT8 CR2 CREBL2 CYB5B DPYD FAM20B FASTKD1 FRZB GABRA6 GULP1 HEXA HMOX2
IFI44L LGI1 ME2 MELK NEUROG3 NUDT9 PDE4DIP POLD4 PROM1 PROS1 TAPT1

Down-regulated or lower (22):
COPZ2, AAK1, GFPT1, CDKN2D, MIF, H2BC8, NRXN3, CCNC, TIMM9, NOX4, PAK4, CD33, FBN1, CALM1, AXIN1, CRYGC, LEPR, CDX1, AKT1, ADM, NPR2, DDB2

Gene list: CPC011 VCAP 24H-halometasone-10.0
